Set: riboflavin-4485
Species: Homo sapiens
Database: Harmonizome dataset CMAP Signatures of Differentially Expressed Genes for Small Molecules
Set type: small molecule perturbation
Association: gene-small molecule associations by differential expression of gene following small molecule perturbation
Measurement: gene expression by microarray

Increased expression (97):
ABCC9, ACTN3, ADGRF5, AKAP8L, ALOX5AP, ANKRD55, ANTXR1, APAF1, ARNT, ARSD, ATN1, BMP7, CDX1, CEACAM3, CHAT, CMAHP, CNTFR, CSF1, CSF2RA, DHRS9, DOK4, ECE1, EGFL7, ESR2, FAS,
FGF4, FGFR4, FKRP, FOXO4, FUBP1, GABRB2, GK3, GLS, GRIK5, H3C6, HAPLN1, HIC2, HLF, HOXC5, HPX, HUS1, ICAM4, ICOSLG, IL22, JUND, KAT8, KCNQ2, KCTD14, KIAA0319L, KLF4,
KLK13, LAMC3, LHPP, LHX2, LLGL1, LRCH1, MAN2A2, MDM2, MIOS, MMP14, MRPS18C, MTERF4, MVD, MYH14, N4BP2L2-IT2, NIPAL2, OAS1, PDCD6, PFKFB2, PIP5K1A, PPARD, PRKCA, PRM1, PRUNE2, PRX,
PTGDS, RET, RPL10L, SCN2A, SEC14L4, SERHL2, SOCS3, SPHK2, SPTAN1, SSX3, TCEAL2, TENM1, TFAP2C, TLN2, TPSAB1, TRIM22, TTC12, VGF, ZNF225, ZNF44, ZSCAN32, ZZEF1

Decreased expression (97):
H4C5, CD101, DYNC2H1, INO80D, C14orf93, PLCB3, CCL27, ERN2, GTF3C5, CBX8, CA11, TUBA3C, TMEM53, XPA, APBB1, PRSS22, H1-6, NFKBIL1, GDAP2, CEBPA, OR7E47P, SLC4A3, PARD6A, GARRE1, ARMCX4,
EHD3, CLN6, ELF3, H2AC13, SCML2, GUCY1B2, IL4R, H1-3, CHRNB1, CRYBA2, KLRG1, DPY19L2P2, NDRG4, NDE1, TAOK1, POLL, CCDC85C, AADAC, PGGT1B, CDKL3, DBNDD1, SH2D2A, LTBR, LYL1, RGS17,
ZNF667, CLDN1, LMTK1, IFT54, TMA16, SRD5A3, SLC12A8, ZNF574, ZBTB10, GAL3ST4, GNG4, YY2, GUSBP3, RNF39, ALKBH4, MUM1, ZNF675, EGF, SCIN, MUC3B, CIDEC, BGLAP, RUSC2, PLEKHA1, AURKC,
ZW10, ZNF480, FAT4, DNAAF11, AMT, TEX15, PLCG2, ACTG2, BMP15, GPR3, ARHGEF16, H2BC11, XAB2, MMP2, CCNO, TRPV6, DMTN, BCL9, DRC9, MAGEF1, ZNF37BP, EYA4
